Gene set: Vilanterol_KATO III
Species: Homo sapiens
Database: Harmonizome dataset Tahoe Therapeutics Tahoe 100M Perturbation Atlas
Description: Vilanterol perturbation in KATO III cell line (Tahoe Therapeutics)
Set type: drug perturbation
Association: gene-drug perturbation associations by differential expression of gene following drug perturbation
Measurement: gene expression by RNA-seq

Increased expression (100):
- HSPA5 (heat shock protein family A (Hsp70) member 5)
- EIF1 (eukaryotic translation initiation factor 1)
- HSP90B1 (heat shock protein 90 beta family member 1)
- TPT1 (tumor protein, translationally-controlled 1)
- SPTBN1 (spectrin beta, non-erythrocytic 1)
- TMC5 (transmembrane channel like 5)
- CEACAM5 (CEA cell adhesion molecule 5)
- FTL (ferritin light chain)
- ARL6IP1 (ARL6 interacting reticulophagy regulator 1)
- EMP1 (epithelial membrane protein 1)
- GAPDH (glyceraldehyde-3-phosphate dehydrogenase)
- HSP90AB1 (heat shock protein 90 alpha family class B member 1)
- CTNNB1 (catenin beta 1)
- AGR2 (anterior gradient 2, protein disulphide isomerase family member)
- AHNAK (AHNAK nucleoprotein)
- KDM3A (lysine demethylase 3A)
- LMO7 (LIM domain 7)
- RPS6 (ribosomal protein S6)
- MBNL2 (muscleblind like splicing regulator 2)
- RPS12 (ribosomal protein S12)
- EIF4A2 (eukaryotic translation initiation factor 4A2)
- PDIA4 (protein disulfide isomerase family A member 4)
- ITGA2 (integrin subunit alpha 2)
- CANX (calnexin)
- GFPT1 (glutamine--fructose-6-phosphate transaminase 1)
- ANXA1 (annexin A1)
- DSPP (dentin sialophosphoprotein)
- ANXA2 (annexin A2)
- KLF5 (KLF transcription factor 5)
- EPCAM (epithelial cell adhesion molecule)
- RPL26 (ribosomal protein L26)
- RPS8 (ribosomal protein S8)
- ATP1B1 (ATPase Na+/K+ transporting subunit beta 1)
- GOLGA4 (golgin A4)
- RAB1A (RAB1A, member RAS oncogene family)
- ENO1 (enolase 1)
- BAIAP2L1 (BAR/IMD domain containing adaptor protein 2 like 1)
- NFE2L1 (NFE2 like bZIP transcription factor 1)
- RPS2 (ribosomal protein S2)
- DNAJC3 (DnaJ heat shock protein family (Hsp40) member C3)
- RSL1D1 (ribosomal L1 domain containing 1)
- AKAP9 (A-kinase anchoring protein 9)
- TXNRD1 (thioredoxin reductase 1)
- YWHAE (tyrosine 3-monooxygenase/tryptophan 5-monooxygenase activation protein epsilon)
- TNFRSF21 (TNF receptor superfamily member 21)
- LAMB3 (laminin subunit beta 3)
- CALM2 (calmodulin 2)
- SEPTIN9 (septin 9)
- PDIA3 (protein disulfide isomerase family A member 3)
- SEC61A1 (SEC61 translocon subunit alpha 1)
- ERRFI1 (ERBB receptor feedback inhibitor 1)
- H1-0 (H1.0 linker histone)
- MINDY2 (MINDY lysine 48 deubiquitinase 2)
- RPL18 (ribosomal protein L18)
- NDRG1 (N-myc downstream regulated 1)
- AHR (aryl hydrocarbon receptor)
- S100P (S100 calcium binding protein P)
- NFAT5 (nuclear factor of activated T cells 5)
- MKI67 (marker of proliferation Ki-67)
- SEC31A (SEC31 homolog A, COPII component)
- GCLC (glutamate-cysteine ligase catalytic subunit)
- TOP2A (DNA topoisomerase II alpha)
- ALDOC (aldolase, fructose-bisphosphate C)
- PARP4 (poly(ADP-ribose) polymerase family member 4)
- SQSTM1 (sequestosome 1)
- PDIA6 (protein disulfide isomerase family A member 6)
- RPS3 (ribosomal protein S3)
- MBNL1 (muscleblind like splicing regulator 1)
- GPX2 (glutathione peroxidase 2)
- SFTPA2 (surfactant protein A2)
- TMEM45B (transmembrane protein 45B)
- P4HA1 (prolyl 4-hydroxylase subunit alpha 1)
- TMF1 (TATA element modulatory factor 1)
- KIF5B (kinesin family member 5B)
- HDLBP (high density lipoprotein binding protein)
- RPL23 (ribosomal protein L23)
- OGA (O-GlcNAcase)
- HLA-C (major histocompatibility complex, class I, C)
- WSB1 (WD repeat and SOCS box containing 1)
- MYO6 (myosin VI)
- SPTAN1 (spectrin alpha, non-erythrocytic 1)
- PPP1R15A (protein phosphatase 1 regulatory subunit 15A)
- SERINC1 (serine incorporator 1)
- MTDH (metadherin)
- CDK13 (cyclin dependent kinase 13)
- FAM13A (family with sequence similarity 13 member A)
- SET (SET nuclear proto-oncogene)
- TM9SF2 (transmembrane 9 superfamily member 2)
- UBB (ubiquitin B)
- KLF6 (KLF transcription factor 6)
- MORF4L2 (mortality factor 4 like 2)
- SSR1 (signal sequence receptor subunit 1)
- SLC25A36 (solute carrier family 25 member 36)
- NCOR1 (nuclear receptor corepressor 1)
- MYOF (myoferlin)
- GOLGB1 (golgin B1)
- ANKRD12 (ankyrin repeat domain 12)
- SARAF (store-operated calcium entry associated regulatory factor)
- PHF3 (PHD finger protein 3)
- CLTC (clathrin heavy chain)

Decreased expression (100):
GMDS NPSR1 POTEF TMSB10 MAML2 PTMA CEMIP VEGFA RUNX1 SLC2A1 CDK6 TNIK P4HB RAB7A PFN1 C6orf132 CLDN7 SYNE2 PCBP2 CCNL1 TRPS1 RNF213 S100A6 FAT1 DLG1
COBL WARS1 ETV6 S100A11 CD46 ANO1 LYZ PHLDA1 PRKCA ITGB4 POLA1 HMGCS1 IMMP2L TTYH3 KLK10 BCL2L1 AGAP1 AUTS2 EGR1 KRT18 CAMK2N1 SLC6A14 RAD51B TPM4 FGFR2
KRT7 CUX1 ABHD2 NCOR2 SULF2 IARS1 ATP1A4 HSD17B12 ARHGAP6 DIAPH2 EIF2AK2 ATP5F1B YAP1 SPINT2 MTHFD1L TJP1 PPDPF CBX3 IGSF9B ARHGEF3 SCD SAMD12 SLC7A1 NUCKS1 FMNL2
CYB5R3 ANXA11 TAPBP ATXN1 CCND1 SH3RF1 FASN CARMIL1 PTK2 EPSTI1 RBCK1 TMEM123 DIAPH1 DEK TBL1XR1 PKM MSI2 BMP4 PLEKHA5 SRPK2 LGALS3BP PMEPA1 SMIM44 HELLS RRM2
